Organism: Homo sapiens
Source: Enrichr library LINCS L1000 Chem Pert
Set type: genes differentially expressed after treatment with a drug or compound
Resource: https://clue.io/

Up-regulated or higher (66):
SNCA, DCAF10, RNASEH2A, ADCYAP1, JUN, GEMIN4, GK2, CORO1A, ANKRD17, ASRGL1, ADH5, PACSIN3, CROCC, BEX4, MAIP1, TAF4, POLR3F, UBQLN2, EPOR, SLC27A3, GRID2, KIF2C, PHKB, PLXDC1, NFX1,
RFX1, URI1, RBM15B, EZH2, ADCY2, RPL31, CTBP2, MRPL19, AP2S1, COL8A2, EDA2R, NOS3, TRAM2, JPT2, RGS5, CDHR1, GPR107, CHMP4A, CALU, NRP2, TAF6, SMC1A, LINC00597, KIF15, CRY2,
NR0B2, XPNPEP2, HDC, ERLIN1, SQLE, SPPL2B, EMC7, FTSJ3, C11ORF48, REX1BD, PPP6R1, RFPL2, NOX4, UBE2C, MNAT1, SLC38A7

Down-regulated or lower (114):
- ACAA2 (acetyl-CoA acyltransferase 2)
- ACOT7 (acyl-CoA thioesterase 7)
- ACSBG1 (acyl-CoA synthetase bubblegum family member 1)
- ACTB (actin beta)
- ACTR5 (actin related protein 5)
- ADAM17 (ADAM metallopeptidase domain 17)
- ADRA1A (adrenoceptor alpha 1A)
- AFM (afamin)
- AKAP10 (A-kinase anchoring protein 10)
- ALG12 (ALG12 alpha-1,6-mannosyltransferase)
- AMD1 (adenosylmethionine decarboxylase 1)
- AMH (anti-Mullerian hormone)
- ANAPC5 (anaphase promoting complex subunit 5)
- ARHGDIB (Rho GDP dissociation inhibitor beta)
- ARL1 (ARF like GTPase 1)
- ARL3 (ARF like GTPase 3)
- ASB4 (ankyrin repeat and SOCS box containing 4)
- ASPN (asporin)
- ATP5MG (ATP synthase membrane subunit g)
- ATRAID (all-trans retinoic acid induced differentiation factor)
- AURKA (aurora kinase A)
- BBS4 (Bardet-Biedl syndrome 4)
- BCLAF1 (BCL2 associated transcription factor 1)
- BHLHE40 (basic helix-loop-helix family member e40)
- BLOC1S1 (biogenesis of lysosomal organelles complex 1 subunit 1)
- C2CD2 (C2 calcium dependent domain containing 2)
- CACYBP (calcyclin binding protein)
- CALR (calreticulin)
- CAPN9 (calpain 9)
- CAPNS1 (calpain small subunit 1)
- CAPRIN1 (cell cycle associated protein 1)
- CASQ2 (calsequestrin 2)
- CCDC144A (coiled-coil domain containing 144A)
- CCT3 (chaperonin containing TCP1 subunit 3)
- CCT5 (chaperonin containing TCP1 subunit 5)
- CD63 (CD63 molecule)
- CD86 (CD86 molecule)
- CDC14B (cell division cycle 14B)
- CDC16 (cell division cycle 16)
- CDK2 (cyclin dependent kinase 2)
- CEACAM3 (CEA cell adhesion molecule 3)
- CENPA (centromere protein A)
- CENPC (centromere protein C)
- CES3 (carboxylesterase 3)
- CFAP410 (cilia and flagella associated protein 410)
- CNOT4 (CCR4-NOT transcription complex subunit 4)
- COL5A1 (collagen type V alpha 1 chain)
- COPB2 (coat protein complex I subunit beta 2)
- COPZ1 (coat protein complex I subunit zeta 1)
- CTSE (cathepsin E)
- CYB561D2 (cytochrome b561 family member D2)
- CYP27A1 (cytochrome P450 family 27 subfamily A member 1)
- DAXX (death domain associated protein)
- DBP (D-box binding PAR bZIP transcription factor)
- DCK (deoxycytidine kinase)
- DDOST (dolichyl-diphosphooligosaccharide--protein glycosyltransferase non-catalytic subunit)
- DICER1 (dicer 1, ribonuclease III)
- DNAJC9 (DnaJ heat shock protein family (Hsp40) member C9)
- DRP2 (dystrophin related protein 2)
- ELP5 (elongator acetyltransferase complex subunit 5)
- EML3 (EMAP like 3)
- EPHB1 (EPH receptor B1)
- EPS8L2 (EPS8 signaling adaptor L2)
- ERAL1 (Era like 12S mitochondrial rRNA chaperone 1)
- EVA1B (eva-1 homolog B)
- FDFT1 (farnesyl-diphosphate farnesyltransferase 1)
- FGFR1 (fibroblast growth factor receptor 1)
- FIS1 (fission, mitochondrial 1)
- FLJ11292
- FOSL1 (FOS like 1, AP-1 transcription factor subunit)
- FXYD3 (FXYD domain containing ion transport regulator 3)
- FZD7 (frizzled class receptor 7)
- GATA1 (GATA binding protein 1)
- GORASP2 (golgi reassembly stacking protein 2)
- GPR65 (G protein-coupled receptor 65)
- GRN (granulin precursor)
- GUCY1A2 (guanylate cyclase 1 soluble subunit alpha 2)
- GZMK (granzyme K)
- HESX1 (HESX homeobox 1)
- HNF4A (hepatocyte nuclear factor 4 alpha)
- HNRNPH2 (heterogeneous nuclear ribonucleoprotein H2)
- IARS2 (isoleucyl-tRNA synthetase 2, mitochondrial)
- IDH3A (isocitrate dehydrogenase (NAD(+)) 3 catalytic subunit alpha)
- IFT122 (intraflagellar transport 122)
- IQGAP1 (IQ motif containing GTPase activating protein 1)
- ITGB4 (integrin subunit beta 4)
- JMJD6 (jumonji domain containing 6, arginine demethylase and lysine hydroxylase)
- KCNK7 (potassium two pore domain channel subfamily K member 7)
- KIFBP (kinesin family binding protein)
- KIT (KIT proto-oncogene, receptor tyrosine kinase)
- LBR (lamin B receptor)
- LSR (lipolysis stimulated lipoprotein receptor)
- LYRM1 (LYR motif containing 1)
- MACF1 (microtubule actin crosslinking factor 1)
- MAPKAPK2 (MAPK activated protein kinase 2)
- MTCL1 (microtubule crosslinking factor 1)
- NUP133 (nucleoporin 133)
- OXCT1 (3-oxoacid CoA-transferase 1)
- P2RY14 (purinergic receptor P2Y14)
- PECR (peroxisomal trans-2-enoyl-CoA reductase)
- PHGDH (phosphoglycerate dehydrogenase)
- PIK3R3 (phosphoinositide-3-kinase regulatory subunit 3)
- PLS1 (plastin 1)
- POLG2 (DNA polymerase gamma 2, accessory subunit)
- PPFIBP2 (PPFIB scaffold protein 2)
- PTK2 (protein tyrosine kinase 2)
- RBCK1 (RANBP2-type and C3HC4-type zinc finger containing 1)
- SACK1E (scaffolding CK1 anchoring protein E)
- SLC35F6 (solute carrier family 35 member F6)
- STAT5B (signal transducer and activator of transcription 5B)
- STX4 (syntaxin 4)
- TIMM17B (translocase of inner mitochondrial membrane 17B)
- TLE1 (TLE family member 1, transcriptional corepressor)
- TOR1A (torsin family 1 member A)

Gene set: CPC020 PC3 24H-5-azacytidine-10.0
